pralidoxime-6443
Homo sapiens, Harmonizome dataset CMAP Signatures of Differentially Expressed Genes for Small Molecules

Set type: small molecule perturbation
Association: gene-small molecule associations by differential expression of gene following small molecule perturbation
Measurement: gene expression by microarray

Increased expression (98):
- ACTG2 (actin gamma 2, smooth muscle)
- ACVR1B (activin A receptor type 1B)
- AJAP1 (adherens junctions associated protein 1)
- AMPD1 (adenosine monophosphate deaminase 1)
- ANGPT4 (angiopoietin 4)
- ANKMY1 (ankyrin repeat and MYND domain containing 1)
- APBB2 (amyloid beta precursor protein binding family B member 2)
- AQP1 (aquaporin 1 (Colton blood group))
- ARVCF (ARVCF delta catenin family member)
- ASAP3 (ArfGAP with SH3 domain, ankyrin repeat and PH domain 3)
- ATP6V1G2 (ATPase H+ transporting V1 subunit G2)
- BCL2L10 (BCL2 like 10)
- CACNA2D1 (calcium voltage-gated channel auxiliary subunit alpha2delta 1)
- CAMK4 (calcium/calmodulin dependent protein kinase IV)
- CCNP (cyclin P)
- CD4 (CD4 molecule)
- CD47 (CD47 molecule)
- CLEC1A (C-type lectin domain family 1 member A)
- CLGN (calmegin)
- CLPS (colipase)
- COMT (catechol-O-methyltransferase)
- DENND5B (DENN domain containing 5B)
- DNAJC4 (DnaJ heat shock protein family (Hsp40) member C4)
- DUSP10 (dual specificity phosphatase 10)
- EBF2 (EBF transcription factor 2)
- EFNB3 (ephrin B3)
- EPB41L1 (erythrocyte membrane protein band 4.1 like 1)
- EPM2A (EPM2A glucan phosphatase, laforin)
- ESM1 (endothelial cell specific molecule 1)
- FER (FER tyrosine kinase)
- FGD1 (FYVE, RhoGEF and PH domain containing 1)
- GNA14 (G protein subunit alpha 14)
- GNRH1 (gonadotropin releasing hormone 1)
- GOLGA2P5 (GOLGA2 pseudogene 5)
- HECW1 (HECT, C2 and WW domain containing E3 ubiquitin protein ligase 1)
- HFE (homeostatic iron regulator)
- HPGD (15-hydroxyprostaglandin dehydrogenase)
- IBSP (integrin binding sialoprotein)
- IDUA (alpha-L-iduronidase)
- IFIT1 (interferon induced protein with tetratricopeptide repeats 1)
- IFNAR1 (interferon alpha and beta receptor subunit 1)
- INHBA (inhibin subunit beta A)
- KLF1 (KLF transcription factor 1)
- KRT17 (keratin 17)
- LECT2 (leukocyte cell derived chemotaxin 2)
- LRRN3 (leucine rich repeat neuronal 3)
- MAN1A1 (mannosidase alpha class 1A member 1)
- MEAK7 (MTOR associated protein MEAK7)
- MEFV (MEFV innate immunity regulator, pyrin)
- MMRN2 (multimerin 2)
- MOB3B (MOB kinase activator 3B)
- MYLK (myosin light chain kinase)
- NEK9 (NIMA related kinase 9)
- NYNRIN (NYN domain and retroviral integrase containing)
- OSGIN1 (oxidative stress induced growth inhibitor 1)
- PCDH11Y (protocadherin 11 Y-linked)
- PCDHB3 (protocadherin beta 3)
- PDE11A (phosphodiesterase 11A)
- PEG10 (paternally expressed 10)
- PKD1 (polycystin 1, transient receptor potential channel interacting)
- PLCB1 (phospholipase C beta 1)
- POPDC2 (popeye domain cAMP effector 2)
- POU6F2 (POU class 6 homeobox 2)
- PSMB1 (proteasome 20S subunit beta 1)
- PTH1R (parathyroid hormone 1 receptor)
- PTPRCAP (protein tyrosine phosphatase receptor type C associated protein)
- QSER1 (glutamine and serine rich 1)
- RAP1GAP (RAP1 GTPase activating protein)
- RASSF1 (Ras association domain family member 1)
- RBM12B (RNA binding motif protein 12B)
- RGS11 (regulator of G protein signaling 11)
- RGS12 (regulator of G protein signaling 12)
- RTEL1 (regulator of telomere elongation helicase 1)
- SAA4 (serum amyloid A4, constitutive)
- SCNN1B (sodium channel epithelial 1 subunit beta)
- SFTPD (surfactant protein D)
- SLC22A7 (solute carrier family 22 member 7)
- SLC25A23 (solute carrier family 25 member 23)
- SLC4A4 (solute carrier family 4 member 4)
- SLC6A15 (solute carrier family 6 member 15)
- SPRED2 (sprouty related EVH1 domain containing 2)
- SPTA1 (spectrin alpha, erythrocytic 1)
- SRGAP3 (SLIT-ROBO Rho GTPase activating protein 3)
- TBX2 (T-box transcription factor 2)
- TCP11L1 (t-complex 11 like 1)
- TENT5C (terminal nucleotidyltransferase 5C)
- TIMP3 (TIMP metallopeptidase inhibitor 3)
- TTN (titin)
- TUBA4B (tubulin alpha 4b)
- UBOX5 (U-box domain containing 5)
- URB1 (URB1 ribosome biogenesis factor)
- VPS37A (VPS37A subunit of ESCRT-I)
- WIPI2 (WD repeat domain, phosphoinositide interacting 2)
- WWP2 (WW domain containing E3 ubiquitin protein ligase 2)
- XPNPEP1 (X-prolyl aminopeptidase 1)
- YY2 (YY2 transcription factor)
- ZIM2 (zinc finger imprinted 2)
- ZXDB (zinc finger X-linked duplicated B)

Decreased expression (100):
ARID3B MOSPD3 OPA3 SSPN PYGB NPIPB15 CAMTA1 WDR18 SEMA4A CEMIP2 USP20 PRR7 MXD3 STK16 VEGFB UBE2NL ZNHIT2 RPAP2 KHDRBS2 OPRPN H4C4 THBS3 PADI1 LRRC61 LOC390998
HMOX1 CCDC186 ADTRP TNS2 IDI2-AS1 ZNF768 NECTIN2 HIRA CEP85 PIM2 ATAD5 LSM14B TMEM183A MPI EXD3 H1-4 GATC HSPB6 SUZ12P1 MGC12488 PRKX ALG12 BMP15 P2RX4 ACTL8
HOXC5 PECR PRELID3A FGD6 KIFC1 C10orf95 EPB41L5 CFAP44 IRF1 ZNF430 ZNF574 SYNC ASPN KRT13 SLC39A1 PDIA3 ROBO1 PER3 TPST1 TCTN1 ARMC6 NEAT1 ZNF248 CACNA1H PGP
TAOK1 CLCF1 TWF2 DNAL4 OLFML2A EXOC5 TSPAN1 KDM8 TIMM50 GTF2A1 LRIG2 DGCR11 ACAD10 DPH2 RNPEPL1 HTR1E RHPN1-AS1 IL12RB1 ANKZF1 C1orf159 DGKE SLC17A5 CYP26A1 KCNF1 DOCK4
